BRD-K86797399_pracinostat_PC3_24_h_0.04_um
Homo sapiens, Harmonizome dataset LINCS L1000 CMAP Signatures of Differentially Expressed Genes for Small Molecules

Set type: small molecule perturbation
Association: gene-small molecule associations by differential expression of gene following small molecule perturbation
Measurement: gene expression by L1000 assay

Increased expression (49):
- 1060P11.3
- ALOX5 (arachidonate 5-lipoxygenase)
- BEX1 (brain expressed X-linked 1)
- CAMK2N1 (calcium/calmodulin dependent protein kinase II inhibitor 1)
- CASP10 (caspase 10)
- CCDC92 (coiled-coil domain containing 92)
- CD55 (CD55 molecule (Cromer blood group))
- CEACAM6 (CEA cell adhesion molecule 6)
- CTSS (cathepsin S)
- CXCL11 (C-X-C motif chemokine ligand 11)
- DHRS2 (dehydrogenase/reductase 2)
- DNAJC12 (DnaJ heat shock protein family (Hsp40) member C12)
- DYNLT3 (dynein light chain Tctex-type 3)
- ELOVL5 (ELOVL fatty acid elongase 5)
- FLRT3 (fibronectin leucine rich transmembrane protein 3)
- G0S2 (G0/G1 switch 2)
- GBP2 (guanylate binding protein 2)
- GJA1 (gap junction protein alpha 1)
- HBB (hemoglobin subunit beta)
- HES1 (hes family bHLH transcription factor 1)
- HSD11B1 (hydroxysteroid 11-beta dehydrogenase 1)
- ID2 (inhibitor of DNA binding 2)
- IFI16 (interferon gamma inducible protein 16)
- IL1B (interleukin 1 beta)
- IL1RN (interleukin 1 receptor antagonist)
- KCNK1 (potassium two pore domain channel subfamily K member 1)
- KRAS (KRas proto-oncogene, GTPase)
- LGALS4 (galectin 4)
- MMD (monocyte to macrophage differentiation associated)
- MTSS1 (MTSS I-BAR domain containing 1)
- PLA2G2A (phospholipase A2 group IIA)
- PSMB8 (proteasome 20S subunit beta 8)
- PSPH (phosphoserine phosphatase)
- RAC2 (Rac family small GTPase 2)
- RBP1 (retinol binding protein 1)
- RCAN2 (regulator of calcineurin 2)
- RPL39L (ribosomal protein L39 like)
- RTN1 (reticulon 1)
- SERPINB2 (serpin family B member 2)
- SERPINB5 (serpin family B member 5)
- SERPING1 (serpin family G member 1)
- SLC37A4 (solute carrier family 37 member 4)
- SORBS1 (sorbin and SH3 domain containing 1)
- SPINK1 (serine peptidase inhibitor Kazal type 1)
- SST (somatostatin)
- ST6GAL1 (ST6 beta-galactoside alpha-2,6-sialyltransferase 1)
- TMEM45A (transmembrane protein 45A)
- TNFSF10 (TNF superfamily member 10)
- TUBA1A (tubulin alpha 1a)

Decreased expression (30):
- ADI1 (acireductone dioxygenase 1)
- AUTS2 (activator of transcription and developmental regulator AUTS2)
- CCL19 (C-C motif chemokine ligand 19)
- COL1A2 (collagen type I alpha 2 chain)
- CXCL13 (C-X-C motif chemokine ligand 13)
- CXCL14 (C-X-C motif chemokine ligand 14)
- DDX3Y (DEAD-box helicase 3 Y-linked)
- DKK1 (dickkopf Wnt signaling pathway inhibitor 1)
- DLG5 (discs large MAGUK scaffold protein 5)
- EIF1AY (eukaryotic translation initiation factor 1A Y-linked)
- GARRE1 (granule associated Rac and RHOG effector 1)
- GOLGA8A (golgin A8 family member A)
- GOLGA8B (golgin A8 family member B)
- HSPA8 (heat shock protein family A (Hsp70) member 8)
- HSPD1 (heat shock protein family D (Hsp60) member 1)
- KDM5D (lysine demethylase 5D)
- LTF (lactotransferrin)
- NOL3 (nucleolar protein 3)
- NPEPL1 (aminopeptidase like 1)
- NQO1 (NAD(P)H quinone dehydrogenase 1)
- PDLIM1 (PDZ and LIM domain 1)
- PLAT (plasminogen activator, tissue type)
- POSTN (periostin)
- PTX3 (pentraxin 3)
- RPS4Y1 (ribosomal protein S4 Y-linked 1)
- SLC11A2 (solute carrier family 11 member 2)
- SLC5A3 (solute carrier family 5 member 3)
- SQSTM1 (sequestosome 1)
- TARP (TCR gamma alternate reading frame protein)
- TLCD3A (TLC domain containing 3A)
